MK-886 CID 3651377 human GSE3202 sample 3193
Homo sapiens, Enrichr library Drug Perturbations from GEO

Study: GSE3202
Set type: genes differentially expressed after treatment with a drug or compound
Resource: http://www.ncbi.nlm.nih.gov/geo/

Up-regulated or higher (368):
AARS1, AATF, ABCC2, ABLIM1, ACAT2, ACLY, ACTB, ACTG1, ACTN4, AKR1B1, ALDH2, ALDH3A1, ALDOA, AMIGO2, ANXA3, ANXA4, ANXA5, AP1M2, AP2M1, APP, ARF4, ARPC1A, ARPC2, ARSL, ASNS,
ASS1, ATF4, ATP1B1, ATP5F1B, ATP5MF, ATP6AP1, ATP6V0D1, B2M, BANF1, BEX3, BLVRB, BSG, C12orf57, C12orf75, C19orf33, C19orf48P, CA12, CALM1, CAPNS1, CBX4, CCL2, CCND1, CD24, CD63, CD81,
CDC25B, CDH1, CDK2AP1, CEACAM6, CERS2, CFHR1, CFL1, CHCHD10, CHCHD2, CHP1, CIAO2A, CIAO2B, CIB1, CLIC1, CNIH1, COPS6, COX4I1, COX5B, CPLX2, CREG1, CSRP1, CST1, CST4, CTSL, CUTA,
CXCL1, CXCL5, CXCL8, CYB5B, CYBA, CYC1, CYP51A1, DAP3, DBI, DCTN3, DDIT4, DDOST, DDRGK1, DDX3X, DHCR24, DHCR7, DNAJA1, DPYSL2, ECH1, EEF1A1, EEF1B2, EEF1D, EEF1G, EEF2, EIF2S2,
EIF2S3, EIF3CL, EIF3E, EIF3H, EIF4A1, EIF4EBP1, EIF4G2, EIF5, EIF6, EMP3, EPCAM, EPHX1, EPS8, ERP29, ETFA, ETFB, FADS1, FAU, FDFT1, FDPS, FGL1, FIBP, FKBP1A, FTH1, FXYD2,
G6PD, GANAB, GARS1, GBE1, GGT1, GGTLC3, GHITM, GNG11, GNPNAT1, GOT2, GPD1L, GPI, GPX1, GPX2, GSKIP, H1-0, HERPUD1, HGD, HIF1A, HIGD1A, HLA-A, HMGCS1, HMGN1, HMGN2, HMOX1,
HNRNPAB, HSD17B10, HSD17B12, HSPA8, HSPA9, HSPB1, HSPD1, IARS1, IDH1, IDI1, IGFBP6, INSIG1, ITGAV, ITM2B, JAG1, JTB, KARS1, KDELR1, KDELR2, KRT8, KRT81, KYNU, LASP1, LCN2, LGALS1,
LOC100505937, LRP11, LYPLA1, MAGEA3, MAGEA6, MAGT1, MALL, MAP1B, MARCKSL1, MARS1, MGAT4B, MGST1, MISP, MLPH, MORC4, MRFAP1, MRPL15, MSMO1, MSN, MT-ND2, MT1HL1, MTHFD2, MTUS1, NARS1, NAXE,
NBPF15, NCOA4, NDUFA13, NDUFB6, NEDD8, NGRN, NHP2, NOMO2, NOP58, NORAD, NPC2, NPTN, NQO1, NTS, OAT, OAZ1, ODC1, OSBPL9, P4HB, PABPC1, PABPC3, PCBP1, PFN1, PGD, PGK1,
PHGDH, PHLDA2, PKM, PLA2G4A, PNMA1, POLR2G, PPIA, PPIB, PPIF, PRDX5, PRNP, PRR13, PSAP, PSAT1, PSMA6, PSMB3, PSMB5, PSMC4, PSME2, PTDSS1, PTGS2, PUF60, PYGB, RAB1A, RAB5IF,
RAB6C, RABAC1, RACK1, RBCK1, RBM3, RBM4, RCN1, RHOC, RNASE4, RPL12, RPL13A, RPL17, RPL18AP3, RPL23A, RPL36AL, RPL4, RPL8, RPLP0, RPLP0P6, RPN1, RPS11, RPS12, RPS13, RPS15, RPS18,
RPS2, RPS20, RPS27, RPS5, RPS6, RPS9, RPSA, RSL24D1, RTN4, S100A11, S100A16, S100P, SCD, SDC1, SELENOF, SETP4, SFN, SLC12A2, SLC17A3, SLC1A5, SLC25A5, SLC25A6, SLC38A1, SLC3A2, SLC4A2,
SLC67A1, SLC7A11, SLC7A5, SLC7A7, SLCO1B3, SNHG29, SNHG8, SNX17, SOX9, SPINT2, SPP1, SPPL2A, SPX, SQLE, SQOR, SQSTM1, SRSF9, SRXN1, SSR4, STEAP1, STUB1, SUB1, SUCLA2, TAGLN2, TALDO1,
TARS1, TIMP1, TKT, TM4SF20, TM4SF4, TMBIM4, TMBIM6, TMEM106B, TMEM192, TMEM97, TMSB10, TOB1, TPI1, TPM1, TPT1, TRIB3, TRIM16, TRIM28, TSPAN13, TSPAN3, TUBA1A, TUBA1C, TUBA4A, TUBB, TUBB3,
TXN, TXNRD1, UBA1, UBB, UBC, UBE2M, UBE2Q2, UCHL1, UFC1, UQCRC1, UQCRQ, WARS1, XPOT, YBX1, YWHAG, YWHAQ, ZBTB38, ZFP36

Down-regulated or lower (232):
ABCG2, ADM, AGR2, AKR1B10, AKR1C1, AKR1C3, ALDH1A1, ALDH3A2, ANAPC11, ANXA1, ATOX1, ATP1B3, ATP5F1C, ATP5MC1, ATP5MC3, ATP5MK, ATP5PF, ATRAID, BOLA3, BTF3, C15orf61, CALM2, CAV1, CBX1, CDIPT,
CDK4, CDKN3, CEBPB, CEP55, CETN3, CHMP2A, CMC2, COPS5, COX5A, COX6B1, COX7A2, COX7C, COX8A, CRIP1, CS, CYB5A, CYP24A1, DAD1, DCAF6, DDX1, DDX47, DEK, DHX15, DKK1, DLGAP5,
DPM1, DUSP1, DUT, DYNLL1, EEF1A1P9, EIF4A3, ELOC, ENO1, ERH, ERRFI1, FTH1P5, FTL, GABARAP, GJA1, GLA, GLO1, GNL3, GPX4, GSTP1, H2BC12, H3P6, HINT1, HLTF, HMGB1, HNRNPA1P10,
HSBP1, HSPA1A, HSPA2, HSPA5, HSPE1, IAH1, ID1, ID2, ID3, INSL4, ITGAE, KPNA2, KRT10, KRT18, LACTB2, LBR, LINC00520, LTA4H, MALAT1, MALSU1, MDH1, MELK, METTL23, MIF, MMD,
MPLKIP, MRPL18, MRPL33, MRPL36, MRPS21, MRPS24, MT-ATP6, MT-CO1, MT-CO2, MT-CO3, MT-ND3, MT-ND4, MTLN, MYL6, MYOF, NAE1, NDUFA1, NDUFAB1, NDUFB1, NDUFB2, NDUFB3, NDUFB9, NDUFC1, NDUFS5, NIPSNAP2,
NME1-NME2, NOP10, NPM1, NSA2, NT5C3B, NUP37, NUSAP1, PBK, PCLAF, PET100, PFKFB3, PGAM1, PGRMC1, PLS3, POLR2F, POLR2I, POLR2L, PPP1R14A, PRDX1, PRDX3, PRDX4, PROCR, PRSS23, PSMB6, PSMG2,
PTGES3, PTMAP5, PTTG1, RAB10, RAD21, RAN, RARS1, RFK, RHOA, RNASEH2A, RNF145, RPL10A, RPL11, RPL13AP6, RPL18, RPL19, RPL21, RPL24, RPL26, RPL27, RPL30, RPL31, RPL32, RPL34, RPL35,
RPL36, RPL36A, RPL37A, RPL38, RPL39, RPL7A, RPL9, RPLP1, RPS16, RPS17, RPS19, RPS23, RPS27A, RPS3, RPS3A, RPS7, RRM2, RTRAF, S100A10, S100A4, SACK1D, SAT1, SEC11A, SEC31B, SF3B6,
SHCBP1, SLC2A3, SLC38A2, SLC39A10, SLIRP, SMIM19, SMN2, SNHG19, SNRPD2, SNRPF, SNRPG, SPCS1, SRP9, SUMO2, TGFBI, TMEM147, TMEM14B, TMEM14C, TMEM258, TMSB4X, TOMM6, TOMM7, TOP2A, TRMT112, TXNDC17,
UBE2C, UBE2NL, UBE2T, UPK1B, VBP1, ZNF706, ZNG1A
